# praziquantel

Organism: Homo sapiens
Source: DSigDB
Evidence: expression signature from Connectivity Map microarrays

Up in HL60 cells (1):
LINC00273

Down in PC3 cells (1):
CYP1B1
